Organism: Homo sapiens
Source: Enrichr library LINCS L1000 Chem Pert Consensus Sigs
Set type: genes differentially expressed after treatment with a drug or compound
Resource: https://maayanlab.cloud/sigcom-lincs/#/Download

Up-regulated or higher (245):
ECM1, MIA, NPR3, MUC5AC, ANXA10, NRIP1, STAM, LMO3, LIMCH1, LEPR, CD46, ANXA3, CPB1, ACOT9, ALOX5, MAGI2, KIAA0753, NRP1, LY75, ADAMTS1, EFNB2, DAPK1, AQP1, CSNK1D, SOX9,
MED13L, RAB20, CTSK, PAN2, CCN3, PRUNE2, MN1, MBOAT7, USP18, KDM5D, TPSAB1, PNKP, PDSS2, UPK1B, JCHAIN, VAT1, CHRDL1, COL14A1, PDE10A, MAL, BCL7A, IGFBP4, KRT17, GSTM3, LTF,
CREB1, FRMD4B, INHBA, NPY1R, SHB, DUOX2, GABRP, CFD, DNAJC12, ZNF83, CDC42EP3, KAZN, FRZB, TCN1, HOOK2, ST3GAL5, MAMLD1, RBP4, SCN3A, KCNJ15, NTRK2, GNAS, INSM1, ELN, VTCN1,
COL11A1, FSTL1, FN1, AKR7A3, BCL6, IFI44L, ACO1, MAGEA3, GANAB, GUCY1A1, PTN, RPS4Y1, LY6E, COG7, CA9, ITGB4, VCPKMT, PKD2, KCNJ16, TOX, RHOH, TNFSF4, NGRN, S1PR4, FLRT3,
SIRT3, KRT19, ADGRG6, TRAPPC3, ARMCX3, ANXA6, FST, ARMCX6, PPARG, SCAF4, MAP7, SMARCC2, PRPF4, DRAM1, MMP7, CSAD, MSRB2, AKAP12, IFI35, MAPT, RNF128, EPHA3, LPIN1, SLC39A6, SLC1A1,
LDOC1, DCSTAMP, ABCA2, IGSF1, RAB13, KRT7, MAGEA6, RNF167, MYBL1, TM4SF1, IFI44, NEBL, TRMT11, PTPN13, TMEM45A, LUM, PGGHG, KRT18, MXRA7, RPA3, MMP2, RAPGEF5, FHL1, VPS72, AGTR1,
PCP4, COL9A2, PELI1, CDR2, AREG, CIB1, TFPI, ZNF652, HOPX, TSPAN13, CLDN7, MTERF3, BCL2L1, AHR, CALR, PRSS3, NPY, FASN, BICC1, SRGN, SIK1, KRT14, RGS2, GLS, EXT1,
DYNLT1, MIS12, DLD, SERPINB5, TACSTD2, PCNA, SREBF1, SCD5, COL4A3, PMP22, NMU, MGP, TIMM9, DCK, HILPDA, STC2, BCAM, PPP1R3C, TPD52L1, HMG20B, PIP, TMC6, MEIS2, NCKAP1L, LRP2,
KRT5, RRBP1, ARHGEF1, FOXC1, FXYD2, PXDC1, PROM1, STX1A, CBX4, CPA3, PERP, SOD3, HMGN4, CRABP2, SSBP2, TMEM267, UBE3C, ERBB4, PLCB1, LAMB1, CCNG2, IL13RA2, DNAJA3, LDB2, ARMCX2,
HPGD, AMOTL2, BGN, LYZ, TLE4, TMEM243, CD34, GBP1, TRAF5, ANKRD6, TG, HACL2, GRK5, SLCO4A1, CASP10, FABP4, PFKFB3, ITGBL1, CHI3L1, TPSB2

Down-regulated or lower (247):
ABCA8, ABCB6, ABCG2, ACOX2, ACSL5, ADA2, ADAM19, ADAMDEC1, ADH1C, AGR2, AHSG, AKR1B10, AKR1C1, AKR1C2, ALPP, AMPD3, ANKRD40CL, ANXA1, AOC1, AP1S2, AP2S1, APOA2, APOC2, AQP8, ARG1,
ARL4A, ASRGL1, ATP10B, ATP6V0D1, ATP6V1D, AXL, BAG2, BIK, BLNK, BOP1, BRD2, BTG2, C4BPA, CA2, CA4, CACNA2D3, CAST, CBR3, CCL20, CCNB1, CCR2, CD177, CD1D, CD36, CD93,
CDSN, CES1, CHL1, CHP1, CHP2, CLCA1, CLCA4, CLDN10, CLEC11A, CLU, CMAS, CNN3, CNTNAP2, COL15A1, COL18A1, COPG1, CPD, CRABP1, CRAT, CREB3L1, CST1, CTSZ, CWH43, CXCL8, CYB5R1,
CYBB, CYP39A1, DEFB1, DIAPH2, DKK4, DLK1, DRC9, EDN3, EDNRB, EGR1, EGR3, EMP3, EMX2, EPHX1, ERAP1, ERBIN, EREG, EXPH5, FABP1, FGF13, FGF9, FGFR3, FGFR4, FOS, FOSB,
FYB1, GAD1, GASK1B, GLG1, GLTP, GPD1L, GRB14, GREB1, GSR, GUCA2A, GUCA2B, GYG1, HMOX1, HNMT, HOMER2, HP, HSD11B2, HSPA2, HSPH1, IER2, IFRD2, IL18, IL6R, IMPA1, INPP5F,
IQGAP2, ITGB3, ITM2C, KCTD5, KIF5C, KLF4, LAT2, LEF1, LEFTY1, LMO2, LRRC19, LSM5, LXN, MAFB, MDFIC, MDK, ME1, MEP1A, MFAP3L, MFSD1, MGLL, MKNK2, MMP9, MPZL2, MRPS18A,
MS4A12, MSX1, MUC4, MUC5B, NAT1, NAV3, NEFH, NID1, NLGN4X, NOD2, NOSIP, NPC2, NPTX2, NR2F6, NR5A2, NSG1, NVL, PAEP, PAK1, PCTP, PCYOX1, PDZD2, PEG3, PER2, PI3,
PID1, PIR, PLA2G10, PLAAT4, PLAC8, PLAT, PLIN3, PLS1, PNMA1, PPP2R3C, PRDX6, PSMD11, PTPRZ1, RBP1, ROBO1, RUBCNL, S100A10, SALL1, SAMM50, SATB2, SCGB2A1, SEC62, SERPINA1, SERPINA3, SERPINA5,
SERPINF1, SFRP1, SI, SLC17A6, SLC26A2, SLC26A3, SLC27A2, SLC30A10, SLC37A4, SLC39A8, SLC4A4, SLC7A11, SPINK5, STAR, STK17A, STOM, STX18, STXBP2, STXBP6, TANK, TFR2, TGFBR2, THBS1, TMC5, TMEM255A,
TOR1A, TOX3, TRIB2, TRIM36, TSPAN7, TUBB2A, TUBB2B, TUBB3, TUBB4B, TXNL1, UBR7, UGDH, UGP2, UGT2B17, VDR, VPS28, WASF3, XK, YBX3, ZG16, ZNF281, ZNF586

Gene set: KU-C104133
